Regulators of mitophagy in C2C12, OAR (1.0 μg/mL Oligomycin, 1.0 μg/mL Antimycin A and 100 nM Rotenone)
Mus musculus, BioGRID ORCS

The authors used loss of ectopically expressed outer membrane-targeted GFP (GFP-Omp25) as a metric for mitophagy

Cells: C2C12 (myoblast cell line)
Setup: Drug Exposure, 10 Days, OAR (1.0 μg/mL Oligomycin, 1.0 μg/mL Antimycin A and 100 nM Rotenone)
Phenotype: protein/peptide distribution
Library: GECKO v2 (mouse) (CRISPRn, knockout, Cas9)
Format: Pool, phenotype screen
Genes scored: 19983
Analysis: Delta Z scores
Study: Hoshino A (2019), PMID 31618756

Hits (2938):
Rnf126, Tsc1, Slc7a6os, Bag6, Chmp6, Emsy, Spin1, Atf7ip, Dsn1, Spindoc, Vps25, Heatr1, Pink1, Fibcd1, Usp8, Garin1b, Fam53a, Or52w1, Or3a4, Cep97, Cdc42ep1, Utp25, Tomm5, Dym, Gnrhr,
Utp4, Mapk1ip1l, Wscd2, Pdha1, Kif17, Sgta, Ppm1k, Fam171a1, Cdca4, Cldn13, Klk12, Syce1, Pus3, Xkr7, Smim48, Pphln1, Nr2c1, Rps27rt, Prmt2ip, Cct5, Zfp939, Trp53inp1, Dennd5a, Fus, Ucn3,
Trmu, Rsrp1, Slc26a10, Cnpy1, Csnk1a1, Nudcd2, 42253, Usp50, Cdr2, Morc2a, Vmn2r45, Prl7c1, Ublcp1, Idh1, Pcid2, Adora3, Ticrr, Tgm7, Ssxb5, Tmem35a, Haus6, Rhobtb3, Slco2a1, Or2y1, Plekhs1,
Ces2c, Fancl, Coxfa4l3, Kctd21, Wfdc6a, Hp1bp3, Ufl1, Rad51, Cuedc2, Csk, Apol9a, Psmc3, Hmgb3, Or9q2, Tlr3, Galr2, Cradd, Cog6, Psmd12, Slc16a5, Setmar, Prrc2c, Mesp1, Fanci, Prkcsh,
Pkdrej, Pdcd7, Rpl14, Glis3, Ccr2, Naxd, Hcn1, Tead1, Pgr15l, Papola, Cuedc1, Or5ak23, Tmprss7, Stard4, Or4f58, Or2a12, Vipr1, Trim2, Zxdb, Or5h18, Commd9, Acsl6, Zfp385c, Tmem192, Or52ad1,
Tsr3, Pigz, Nap1l4, Pno1, Ap2s1, Ephb3, Cdca3, Mars1, Rtn2, Sufu, Tbx3, Uggt1, Atp5po, Hnrnpa1, Neil1, Lrit1, Get4, Lrfn2, Rbmxl1, Kcnq4, Tas2r104, Armc1, Cpn2, Bmpr2, N4bp2l1,
Mthfr, Il17c, Lamtor2, Trim62, Cited2, Ppcs, Prkag1, Alpl, Mettl2, Dusp26, Or5be3, Nol11, Gripap1, Pfn1, Myh2, Cpsf3, Dpm1, Mbd3l2, Armc7, Bbs10, Klra18, Csnk1g1, Slc6a9, Fam43a, Ccz1,
Bex6, Grm4, Prkag2, Fam174b, Rps26, Rcl1, Rad51ap2, Cnn3, Arhgef25, Eif5b, Midn, Batf2, Kcnd1, Shc3, Ypel3, Haus5, Ssxb8, Tmem240, Mtrr, Pnisr, Cphx1, Hemk2, Cyp2u1, Ikbke, Dnph1,
Apbb1ip, Ddb1, Tomm7, Ppargc1a, Gmeb2, Leo1, Slc30a3, Ube4b, Slc35e1, Mospd1, Rack1, Sftpb, Lin7b, Pkdcc, Tada2a, Rell2, Stoml1, Fam221b, Sult2a2, Clptm1, Slc7a8, Cyp2t4, Spata1, Ercc4, Prxl2b,
Cfh, Or8d4, Chmp2b, Or7g29, Elp4, Tgs1, Cops3, 4933412E24Rik, Gpr150, Nup58, Cbx1, Urm1, Nek1, Prr9, Gng10, Nrip2, Tac4, Ccdc62, Skp1, Pip5k1c, Krtap5-1, Agpat3, Tmem38b, Prep, Sox18,
Or4k41, Prcp, Chrnb3, Wls, Nedd9, Fads3, Cbx2, Ca4, Shld2, Prkn, Crnkl1, Mthfd2, Vmn1r84, Ap2a2, Ptpn4, Rspo2, Apeh, Tmem278, Snrpb, Tspan18, Myc, Nemp1, Itm2c, Pramel1, Ripply3,
Prss2, Snx2, Elp1, 9430069I07Rik, Smn1, Zfta, Wdr83os, 4930503L19Rik, Hdac9, Creg2, Syndig1l, Capn10, Pde6a, Dazl, Ifit3, Arhgef15, Sel1l2, Ogt, Synpo2l, Adra1b, Ttbk1, Ubl4a, Timm29, Katnal1, Usp20,
Lcat, Ubqln5, Fxyd5, Rimoc1, Arrdc3, Bnip3l, Sorcs2, Vmn2r78, Cog5, Adh4, Or5b109, Nphs2, Dema1, Tmco1, Bicral, Clint1, Dera, Slc6a2, Dgkk, Sigmar1, Or8g50, Pabir1, Ccnq, Slc6a3, Npr2,
Smad3, Hat1, Mios, Arnt2, Cep57, Rilpl2, Spta1, Fsbp, Hbegf, Foxg1, Lin7c, Wwp2, Pom121l2, Zmym2, Adss1, Duoxa2, Krt18, Nfe2, Zfp935, Srpx, Pstpip2, Akr1c13, Spidr, B3gnt4, Map3k19,
Cnn1, Magi3, Sf3a2, Gucy1a1, 42068, Birc5, Drc5, Proser3, Foxh1, Tnfaip8, Sema4f, Grin1, Abtb1, Lpcat2b, Ess2, Or2h2c, Asb6, Prss32, Rbm8a, Zfp959, Larp4, Senp2, Mrpl14, Dstyk, Ncapd3,
Eif3f, Il5ra, Copg1, Slc12a7, Lce1k, Bfar, Vav1, Rapgef3, Gzmf, Ccdc93, Or52n2b, Pepf, Ceacam11, Ctnnbl1, Pramel52-ps, Ep400, Nabp2, Vma22, Dok4, Mtmr2, Acer3, Ahnak, Aurka, Lnx1, Fam24b,
Zcchc4, Actb, Depdc5, Setd3, Cyp3a57, Mpc2, Ccn5, Zfp267, Ms4a4d, Itpr1, Vav2, Fbxw7as1, Psmd1, Irgq, Tm2d2, Upk3bl, Paxip1, Rhox3e, Rhox3a, Caprin2, Abhd11, Btaf1, Pola2, Col6a3, Atp8a2,
Dbpht2, Nsmce4a, Or4k6, Dnah6, Or4f56, Or4a70, Ppil4, Usp17la, Rgr, Tekt2, Dock3, Etaa1, Entpd8, Tmem71, Elovl4, Hmmr, Cd46, Or5ac25, Kcnq1, Lrrc25, Btn2a2, Ano5, Ccl21a, Jhy, Apln,
Limk2, Tmem128, Or4f61, Anxa13, Rtn4rl2, Sdf2, Mrgprb2, Surf4, Pip4p1, P2rx7, Psme3, H1f10, Lias, Tmem253, Cyfip1, Klf14, Cfap46, Csf3, Syt11, Aplnr, Fbxw11, Or10ak13, Hectd2, Tfap2c, Lrrc71,
Des, Scaper, Cdk2ap1, Smg1, Wdhd1, Eya4, Prss30, Xiap, Slc44a3, Pa2g4, Alox15, Inpp1, Entrep3, 9930012K11Rik, Zfp59, Kcne2, Mtmr10, Nub1, Kti12, Pgc, Trpc3, Acad10, Omt2b, Hook1, Itgb2,
Zfp777, Dlgap4, Ifi202b, Alx3, Igbp1, Mybpc2, Gstm3, V1ra8, Cyp4a10, Arhgef11, Ap1m2, Iqck, Slxl1, Get1, Notch2, Ggn, Gpr37, Acss3, F2r, Rec8, Focad, Prl4a1, Tdpoz2, St3gal5, Krr1,
Thnsl2, Orc6, Naaladl1, Pram1, Gem, Zfp286, Foxj3, Tll2, Skic8, Cyp2j5, Cngb1, Ctnnb1, Vill, Dctn3, 9930111J21Rik1, Odad2, Commd2, Rrp1, Eif6, Ogg1, Zfp526, Smarcd1, Myo5a, Or7c74, Aktip,
Tmt1b, Amigo3, Uba5, Or2y1c, Ccdc88c, Mroh9, Plpp2, Upk1b, Or8s8, Tmprss15, Chia1, Scarb1, Or10g6, Arhgef1, Ccl5, Ang3, Crygd, Zfp36l2, Chd7, Or5p80, Vrk3, Mplkip, Sharpin, Arpc1a, Camk2g,
Gzmk, Nlrp6, 42071, Fmod, Eif1ax, Recql, Iqcc, Hrob, Ass1, Tmem121b, Jmjd6, Lrrfip2, Stac2, Palm3, Strip2, Slc17a6, Parp2, Thbs4, Sema3e, Prr23a4, Ktn1, Ubp1, Ccdc190, Lipt1, Scara5,
Cped1, Armcx6, Fn1, Atp5mc3, Trav3-3, Vim, Mrgpra3, Map3k7cl, Brsk2, Pknox2, Or13a18, 4930544G11Rik, Ifi203, Nat9, Sin3b, Kdm1a, Cdk13, Rgs16, Kif27, Sumo1, Rnf168, Lhfpl7, Opn4, Otop2, Hgs,
Myom2, Slc17a7, Rfx1, Dcxr, Or52r1b, Mier1, Agxt, Cycs, Nmur2, Snrnp70, Clca2, Vmn1r200, 4930590J08Rik, Oosp3, Gid8, Zfp354b, Tusc2, Fut7, Paics, Snx5, Col11a2, Smyd2, Or2ag12, Chtop, Atp6v0d1,
Slc26a5, Snx31, Jmy, Gpr4, Fam50b, Vmn1r191, Klf10, Sde2, Mphosph8, Pdlim3, Rab5b, Mterf2, Fzd1, Zscan26, Gbe1, Sp4, Suclg1, Hmgn5, Adissp, Bcar3, Cyrib, Ints9, Cylc1, Pla2g12a, Ddi1,
Cyb561d2, Gab3, Gsdma, Nutf2, Tut4, Npepl1, Spaca4, Or1e31, Gpm6b, Tex264, Exosc2, Snx17, Ckap2l, Gbx2, Or7g31, Tex26, Smpd2, Cldn22, Rpl10a, Sytl1, Tmem160, AA414768, Trim27, Setd6, Or5p79,
Fabp12, Akna, Or51a43, Or2t6, Gcsam, Prxl2c, Tgif2, Tmem150a, Abcc9, Ptpn11, Rgs13, Magea5, Card14, Atp5me, Ca5a, Ssrp1, Dguok, Fcgr2b, Slc25a33, Atp6v1c1, Il12rb2, Zfp229, Rac1, Cep152, Poc5,
Mst1, Or2y10, Ehd3, Ociad1, Enpp4, Rundc3b, Capn2, Ttc36, Pnpla1, Ephb2, Slc19a3, Lingo1, Odam, Zfp606, Ccr1, Htr1a, Myo1d, Basp1, Cuzd1, Or9m1, Dnaaf10, Ndufs1, Ppp6c, Minar1, Tbc1d8b,
Orc5, Mtrfr, 4933405L10Rik, Tgif1, Pgm3, Hrh3, Csn3, Vmn1r167, Srgap3, Tgfb3, Cdc20b, Cyp11b2, Mettl23, Gldc, Krtap5-2, Ppp4r4, Vmn1r56, Ikzf3, Mau2, Rbm15b, Tk1, Inpp5k, Ckap5, Rab3gap2, Or2n1c,
Cdc14b, Zfp414, Grik5, Or6b3, Elf1, Sfmbt1, Serpina10, Zfp516, Lcp1, Zfp442, Tgm2, Akr1b8, Tektl1, Hipk1, Yipf1, Npc1l1, Cyp24a1, Ankrd39, Abcf2, Ccm2l, Stoml3, Kremen2, Lrrc8e, Klhl35, Pmm1,
Gbf1, Vac14, B9d1, Slfn3, Cep85l, Echdc1, Plk4, Padi6, Chst15, Slc7a4, Pole4, Wdr48, Dnajb6, Or4g17, Cyp2j12, Alg3, Rgs17, Slc68a2, H2az2, Arfgap1, Unc45a, Tbc1d22a, Sez6l2, Mcm8, Rgmb,
Cfp, Gask1a, Yes1, Chst7, Col5a2, Gdpd5, Or7a41, Sp140l2, Vps33a, Pla2g2f, Cldn11, Vmn1r87, Lig4, Fbxo16, 4933402D24Rik, Iqcf5, Angptl4, Meltf, Skint2, Pnmt, Zfp787, Grin3a, Ehmt2, Or5c1, Tcstv3,
Efr3b, Gcn1, Slc19a2, Zfp831, Fam117a, Ctxn3, Slfnl1, Psmd2, Zbtb41, Dr1, Or8g53, Raver1, Vps45, Selenok, Cdh6, Nlrp4g, Ormdl2, Cplx4, Uhrf2, Commd3, Acss2, Ect2l, Ttll11, Sprr2d, B4galt5,
Kifc1, Baz1a, Spats2l, Klk1b11, Nkx6-1, Actr5, Dhrs1, Wnk1, Pm20d1, Drd1, Gtf2ird2, Pura, Snai3, Traip, Tsga13, Pelp1, Rap2b, Aga, Prss3, Cldn4, Fcgr4, Or4c126, Slc25a35, Ccnb1ip1, Fkrp,
Camk1, Muc6, Cep350, Zfp35, Aig1, Med16, Ccdc187, Atp8b3, Lrp2bp, Klb, Nfkbil1, Cfap43, Ucn2, Dydc2, Ncoa4, Prr18, Hyou1, Rnf180, Slc25a5, Nus1, Zfp185, Ccni, Shisal2b, Prkd2, Lamp3,
Nsun6, Txndc12, Defa21, Pdzk1ip1, Ndfip2, Prm3, Myo18b, Rpp40, Aldoa, Cep120, Zscan10, Secisbp2l, Slc43a2, Zfp36, Ifrd1, Timm44, Ap3b2, Wnt8b, Sim2, Or6b2b, Ubac1, Siglecl2, Col4a4, Rnf220, Slc37a4,
Or7c70, Krt6b, Rnd3, Poglut2, Ccl26, Slc15a1, Dipk1c, Plekha2, Gabrq, Plppr5, Dhx29, Vmn1r183, Fgf12, Gstt1, Or2ak5, Or8k37, Dennd1a, Or4g7, Snx25, Ormdl1, Riok3, Pmel, Cd9, Fcgrt, Atp7b,
Zfp781a, Kif16b, Ky, Hydin, Arhgap30, Or4c58, Ttc9b, Mycl, Krtap8-1, Antxrl, Mlec, Slc17a5, Odf1, Tubb4a, Mup6, H2ac24, H2ac11, Myb, Fance, Vmn2r1, Lgals1, Cd86, Drg2, Neurog2, Agpat4,
Serpina3a, Tsku, Cenpm, Or4c100, Crispld2, Nudcd1, Lman2l, 6430550D23Rik, Casp4, Zfp493, Grxcr2, Or5ac19, Atf1, Chrna6, Sft2d1, Pld3, Nelfb, Efna2, Polr2j, Skp2, Kpna7, Tnnt2, Rad23b, Alkbh8, Gpatch8,
Hoxa4, Gtf2h1, Gnl3, Metrnl, Tceal9, Or10x1, Phf11d, Grhl1, Apol6, Cip2a, Fjx1, Rab3c, Iqch, Ube2v2, Stx5a, Or4b12, Foxn4, Nkx3-2, Slc27a4, Schip1, Or6c8, Plppr3, Cdc27, Spc25, Adig,
Lamtor4, 42072, Plcd4, Gprc5d, Baiap3, Hpse, Ugt2b5, Crlf1, Crabp1, Morf4l1, Nat1, Sys1, Cstb, Dnase1l2, Ccdc124, Msh3, Susd1, Nrg3, a, Dele1, Ippk, Rufy4, Nr1d1, Ciao3, Col6a2,
Klhl41, Erlin2, Or5an1b, Pex11a, Rbm4b, Gsap, Zfp579, Cacna1s, Osbpl9, B3galt6, Serpinb1c, Gfod2, Rps6kb1, Pdgfd, Tmem220, Nup107, Xrcc1, Gars1, Tulp2, Zfand5, Aldh1a1, Plxna1, Crygf, Thbd, Has3,
Tyw3, A630023A22Rik, Inpp5d, Zfp382, Mtpn, Nlrp2, Paqr4, Usp17le, Mecp2, Zfp804a, Lrg1, Triap1, Trim40, Immp1l, Tspan8, Mrpl39, Nrcam, H2al2a, Adrm1, Slc38a2, Atcay, Pyy, Cytip, Or51v14, Klrb1f,
H2-DMb1, Cx3cl1, Or2h1, Timd6, Opn3, Dlg4, Or2w3, Lsm10, Scx, Or5k1, Qser1, Kalrn, Itfg1, Fbxl3, Lmbr1l, St6galnac1, Copz2, Zfp239, Nipbl, Nipa2, Tbx5, Nat3, Pmp22, Calm2, Hycc2,
Csnk1g3, Mtus2, Sacs, Vmn2r89, Sirt6, Vps36, Tll1, H2ac12, Rpl38, Or5ac23, Masp1, Rbbp9, Onecut1, Cyb561a3, Rpain, Stx18, BC035044, Sdf4, Map2k1, Doc2b, Usp9x, Utp20, Slc25a41, Tcof1, Dsg4,
Ano8, Or2ag13, Hnrnpa0, Actr2, Ndufb5, Rsu1, E2f1, Wtap, L3mbtl4, Tiprl, Zswim8, Psmd7, Aif1l, Foxn2, Ascl5, Fzd4, Clk3, Cul1, Phb1, Defb38, Bex4, B4galnt1, D130043K22Rik, Man1a, Cabp5,
Zscan25, Prelp, Tmem132a, C1qtnf4, Sphkap, Pgr, Krt76, Wrap73, S100b, Hoxb13, Dkkl1, Sars2, Acsl5, Mta1, Lrp1b, Hapstr1, Trim15, Brme1, Dhdh, Samd12, Calr, Tas2r131, Lsm11, Rnf13, Dcaf11,
Hebp1, Pramel16, Apc2, Zfp503, Ly6k, Banf2, Or5p67, Zbtb6, Tmc7, Ppm1a, Rnase13, Osgepl1, Tlr12, Tasor, Slc25a36, Gpr137b, Hoxc13, L3mbtl3, P3h1, Atxn7, Nop10, Aym1, Actn2, Gfra1, Gemin4,
Tex16, Pik3r6, Tyr, Ccdc154, Nfatc3, Csnk2b, Drap1, T2, Mmaa, Rbpjl, Ccdc6, Mtss1, Rps15, Or7d10, Ctdnep1, Irf5, Dhx34, Taf3, Fxn, Il18bp, Bgn, Zc3h12d, Klk1b26, Egfbp2, Lysmd1,
Foxj1, Bop1, Aoc3, Zmym6, Cd47, Entpd5, Krtap10-10, Atp2c2, Nms, Ltbp2, Vmn2r49, Or1o4, Vezt, Sos1, Golga7b, Prss35, Bcl2l13, Vmn2r99, Col6a6, Mmel1, Rims1, Marf1, Prkacb, 42256, Fryl,
Rnf20, Tmem203, Tmem259, Cnih1, Pigf, Tmem198, Taf11, Psma2, Sirpa, Aff3, Klhl6, Cdh12, Cacnb4, Ctps2, Arhgef26, Slc24a3, Klhdc8a, Klk1b27, Rbmx2, Ankrd63, 9930111J21Rik2, Hip1, Alpk3, Trnau1ap, Lcn6,
Bmpr1a, Cyria, Zbtb11, Mxd1, Barx2, D1Pas1, Gkn3, Prop1, Cstad, Smco4, Crh, Krtap15-1, Nox3, Ccn6, Mpped1, Tbc1d25, Ephb1, Psmb11, Wdr33, Myoc, Sirt3, Shisal1, Usp54, Syt9, Rassf10,
Zdhhc12, Tmem231, Rnf208, Dusp3, Pus10, Kcnq3, Tsen15, Erich6b, Dstn, Prickle1, Vmn1r116, Egflam, Zfp385a, Nhlrc4, Phf3, Cideb, Cdo1, Shisa9, Megf11, Sgsm2, Unkl, Mroh1, Sec31b, Magee2, Mmut,
Nkain3, Rcor2, Gys2, Cnr2, Tbp, Krtap17-1, Ddx46, Tmem161a, Eif2b2, Pcdhga11, Lrrc32, Cd209a, Ndnf, Eif2s2, Fkbp1b, Bsph2, Ofd1, Gja4, Or10j3, Trpc1, Tmem26, Mcm6, Ttc24, Sergef, Sirt5,
Farp2, Pde6d, Gnptab, Zc3hav1l, Or2av9, Mindy1, Foxc1, Zfp456, Phyhd1, Hsh2d, Pcdh19, Blm, Lipf, Pcdhga5, Nop58, Pth2, Slc22a26, Slc16a2, Ythdc2, Sprr2k, Bpifb1, Samd5, Kif15, Pomt2, Gclc,
Cdc42ep2, Cyp2c67, Arhgef9, Or9s14, Ucp2, Ccdc17, Ccdc85b, B3gnt6, Larp7, Clpb, Itgb4, Cherp, H3c6, C2cd4d, Gpnmb, Higd1b, Fggy, Clca1, Chsy1, Usp39, Prss8, Ccnt1, Xkr4, Slc25a4, Csrp2,
Anks4b, Kl, Or8b3b, Avpr1b, Hnrnpr, Vmn2r22, Fxr2, Csf1, Cdadc1, Cd48, Grpel1, Dennd2b, Ndufb10, Uba1y, Btk, Jpt1, Galnt18, Or52ab2, Slc37a3, Slc2a3, Chchd3, Trrap, Cmtm8, Hsdl2, Syngr4,
Mcidas, Usp36, Vsig4, Tdp2, Zfp184, Mcam, Scgb2b26, Rgcc, Zfp622, Dyrk1a, Garem1, Srgap1, Xrcc3, Or5d39, Slc35e3, Yif1a, Pdzrn4, Slx4ip, Kdm1b, Vmn1r11, Esrp2, Slc46a2, Foxd3, Gsr, Spata33,
Cd209g, Fmo1, Zmym4, Tmc1, Tmem115, Ogfod2, Cdkn2a, Or51d1, Vmn2r8, Ppp2r5e, Hmx2, Frat2, Galns, She, Oser1, Fez1, Asb14, Sf3b6, Gngt1, Plaur, Plac9, Ly6g6f, Or9s18, Tex13a, Prx,
Chn2, B3galnt2, Prkdc, Calhm6, Naa40, Or5b104, Vps26a, Gcdh, Prodh, Rbm27, Lsm14a, Zmynd10, Pld6, Brat1, Fhit, Gadd45a, Otos, Slc16a14, Defb21, Drc7, Kiss1, Drc1, Ddb2, Gpx3, Klhl40,
Crtc3, Cdan1, Zfp143, Prkar2a, Tlcd4, Gsta1, Syt6, Or52l1, Cables1, AI467606, Foxb2, Psat1, Tsga8, Mefv, Tagap1, Tmem52, Crcp, Lhx4, Tpgs1, 2310022A10Rik, Susd4, Lipc, Derl3, Dop1b, Tlr4,
Iqce, Heatr5a, Ak1, 4933430I17Rik, Tas1r3, Insyn2b, Eloc, Dbt, Fbxo44, Ube2a, Rnf144b, Or5h26, Pitx2, Pcdhgc5, Klra3, Bhmt2, Chrna7, Bccip, Pcdhga10, Pcdhga6, Filip1l, Slc16a10, Cenpn, Srrd, Cfap91,
Dnajb1, Ppm1e, 2210408I21Rik, Cldn18, Cetn2, Kcnk5, Tmed7, Lrrc63, Ptar1, Pcdhgc4, Llph, Pcdha4b, Vmn1r204, Taar1, Taldo1, Gde1, Or52s1, Mtif3, Zc3h12b, Or6c208, Cd79a, Lsm5, Oxld1, Epn2, Galnt14,
Dclk3, Gm44501, Ammecr1, Tmem250, Defb41, 1810009J06Rik, Fam169a, Klra12, Stk33, Tm9sf2, Vmn1r197, Atf3, Vmn1r129, Skap2, Pdx1, Hikeshi, Rnf138rt1, Xkr8, Pcdhga3, Gabrb3, Tmprss5, Oxct2b, Ppfia3, Actrt2, Ern1,
Galnt15, Mid1ip1, Adgrg7, Or1j10, Mettl24, Ing2, E2f7, Etfa, Cd2ap, Cd151, Or10g7, Slc9c1, Or13a26, Prmt9, Zdhhc20, Fbxo28, Ocln, Gba2, Vsnl1, Kat14, Pcdhga4, Slc7a9, Ubtd1, Ppp1r18, Or4c15b,
Pex2, Ppp2r5a, Chi3l1, B3gnt9, Med11, Or2a51, Sspn, Prp2, Skor1, Micu2, Fbxo3, Stfa3, Wdr41, Maip1, Ly6g6d, Myo1f, Mrps12, 4930433I11Rik, Impdh2, Rpl31-ps12, Pcdhgb4, Dmbt1, Pfas, Espl1, Gpr152,
Mrpl52, Mpg, Magea10, Epha4, Bmp7, Pcolce2, Bclaf1, Fam162a, Clasp1, Zfp263, Tnip3, Palld, S1pr2, Zg16, A430005L14Rik, Vmn1r36, Cmpk1, Galnt9, Serpina1a, Tulp1, Mcc, Map3k8, Strada, Il11, Tmem11,
Dnajc7, Or6c76b, Spmip3, Ncoa1, BC028528, Flywch2, Prmt2, Uchl5, Zbtb7b, Syt17, Gimap5, Rcn2, Poglut3, Dennd2a, Aak1, Mical1, H2bw2, Sbf1, Pepd, Hsf3, Xpnpep2, Zfp784, Or7g33, Aldh18a1, Phgdh,
Pcdhgb7, Vmn1r218, Tmem116, Clp1, Ggcx, Efcab14, Slc35h1, Tfap2d, Mtmr7, A3galt2, Polr3a, Nars2, Or8g17, Tut1, C5ar1, Pax1, Srsf7, Ranbp2, Slc25a46, Dvl3, Dner, Or14j3, Kdr, Dnajc27, Gpr84,
Grifin, Siglec1, Fam217b, Tas2r125, Hoxb6, Magec2, Zfp599, Clca4b, Sgms2, Iqcg, Slfn8, Abca12, Pabpc6, Brd9, Vgll1, Apof, Pkp2, Ryr3, Pcdhga7, Pdilt, Mavs, Cdc42se1, Prokr1, Ndufs7, Abhd10,
Becn1, Syne1, Zfp69, Snai1, Or9k2, Irak3, Klhl34, Pdlim7, Clcn1, Or8g33, Crtam, Txnl1, Tmem150c, Sfrp5, Gdf15, Cbr1, Anxa1, Or2ag1, Or14j1, Asb3, Nhlrc1, Ddr2, Vmn1r77, Bend3, Mxi1,
Trmt6, Prkar1a, Apba3, Usp29, Slc12a6, Fam168b, Xrcc2, Sclt1, Afdn, Or2p2, Pcdhgc3, Rgs9bp, Ica1, Smoc2, Thy1, Ttc29, Bcas3, Mrpl21, Slc48a1, Aopep, Fam209, Ppp1r27, Or2f1b, Sfrp4, St3gal3,
Ptpn9, Usp30, Polr3gl, Nsd2, Or51e2, Ch25h, Vbp1, Hoxa13, Tmem53, Arhgap8, 4930564D02Rik, Ccnd1, Pcp4l1, Syt3, Sly, Marcks, Usp17lb, Tuba3b, Dkk1, Or5an10, Cidec, Rhot1, Serpinb9, Rnf169, Lrpprc,
H4c3, Icosl, Pgbd5, 1700011L22Rik, Hjurp, Or14a259, Ntng1, Micu3, Ankrd28, Grhpr, Dnajc18, Klra23, Lonp2, P4ha1, Bckdk, Ptchd4, Sirpb1b, Sntb2, Sugp1, Dkk4, Npas3, Rgs3, Pcdhgb8, Wwc2, Glp1r,
Or10ak12, Il4ra, Arhgap5, Arhgap6, Sgsm1, Safb2, Zim1, Mrm1, Cym, Rpl9, Lingo3, Ptafr, Gngt2, Stk11, Or2t46, Or11i1, Cimip2a, Rdh5, Sgo2a, Dlg3, Dusp6, Glul, Or5an9, P2ry14, Vps29,
Sox11, Jtb, Cdkn1a, Spmip5, Dhrs4, Smim22, Dmrt3, Lsmem1, Hpd, Pheta2, Musk, Lrtm1, Stk38, Lctl, Msx1, Nfyc, Malt1, Or4k51, Eps8, H2-M1, Iqgap3, Sun1, Wnt10b, Vps33b, Taar9,
Chrnd, Psip1, Psma8, Ntaq1, Hras, Zc4h2, Tox2, Ankfy1, Znrf3, Ndufa10, H2bc18, Cnbp, Mrgprx1, Vmn1r235, Fam20a, Txnrd2, Mynn, Ahdc1, Rbm14, L1cam, Nnmt, 1700001K19Rik, Pcdha3, Atp8a1, Ndufb6,
Nlk, Or8s10, Slc66a1, Or6n2, Mapkap1, Trmt10c, Pcdhgb2, Eif3m, Vps13d, Zfp60, Gpr143, Fkbpl, Ppp1r16b, Rax, Or10al4, Pole3, Efcab10, Spata2, Usp10, Pcdhga12, Hoxc5, Tdpoz3, Cys1, Slc25a30, Spag17,
Tbxas1, Fnbp1l, Ifi47, Sec22a, Cep78, Morf4l2, Arih1, Cep128, Frg1, Or10j5, Samm50, Cd300ld, Slc25a22, Or10v5, Tomm40l, Dab1, Cttn, Zfp445, Susd3, Btbd8, Vmn2r31, Adam12, Galc, Tmc4, Cdk16,
Gskip, Ak2, Rab27a, Pcdhga2, Loxhd1, Fam151a, Or2h1b, Syvn1, Moxd1, Tmprss11d, Zfp850, Foxl1, Pappa, Or6c213, Msrb1, Kank3, Phf7, Pacs1, Gps2, Bsn, Smok3b, Smok3a, Nuf2, H1f1, Acvr2b,
Scpep1, Prpf40b, Ubl5, Ms4a19, Acsm5, Trem2, Spata6l, Supt20, Zfp207, Ccdc71, Cxcl14, Trank1, Klrb1c, Cd69, Pds5a, Setd1b, Smpd5, Zfx, Thap2, Tecpr1, 4930486L24Rik, Vmn1r117, Alppl2, D3Ertd751e, Vmn1r118,
H2-M10.3, Cxcl13, Pcdhb3, Tspan12, Vmn2r116, Nup35, Cfdp1, Bco2, B2m, Mon2, Adam30, Stard6, N4bp1, Slc19a1, Cylc2, Nos2, Dazap1, Galr1, Zbtb7c, Speer4f1, Tmem175, Leap2, Or56b1b, S1pr5, Or2ah1,
Pigw, Art3, Zar1, Ppfibp1, Mrps14, H1f0, Cep126, Irs3, Zfp955b, Dnajb9, Thap11, Dnajc28, Cyp4a29, Zfp457, Nf2, Slco6d1, Mettl3, Irf2bpl, Ikbip, Cd244a, Pptc7, Irf2bp1, Ccdc152, Mb21d2, 6430571L13Rik,
Or2l13, Abcb1a, Vsig10, Kcnk4, Terf2ip, Prss33, Csnk1g2, Usp44, Usp38, Serpina1c, D16Ertd472e, Cryaa, Psmc3ip, Cenpb, H60c, Zfp292, H1f3, Syap1, Gfy, Pmepa1, Fbxo40, Mrpl47, Eed, Lypd9, Rcn1,
Slc4a11, Elmo1, Vmn1r50, Mto1, Ms4a4b, Kdm7a, Ptgr1, Pip5k1a, Mapk4, Or4p20, Prps1l1, Usp3, Ik, Ccl28, Hdac6, Tab1, Copg2, Lrrc15, Baz1b, Dlx2, Bmp2k, Smim3, Ralbp1, Szrd1, Capza1,
Tcp11l1, Or7e165, Lce1h, Avpr1a, Cox4i2, Synj2, Pilra, Or5l13, Mpped2, Prorsd1, Ralgapa1, Vmn1r85, Slc29a4, Zdhhc25, Erich6, Ociad2, Pom121, Pcsk7, Rab11fip5, Npl, Dnah7b, Pramel32, Tmem50b, Alyref2, Mesd,
Uqcc3, Pttg1ip2, Vhl, Kdm3b, Lce1g, Nkx2-4, Palb2, Ccl8, Selenoh, Camkk2, Fbxw8, Ccdc102a, Crlf3, Slc7a14, Ube2s, Npy6r, Fkbp1a, Dennd5b, Hspb7, Mfn2, T, Bcl2l1, Peg12, Utp15, Pgap1,
Kmt2c, Serpinb13, Rps29, Spink2, Bpifc, Trub1, Scgb1b2, Slc39a1, Faah, Jak1, Ifi209, Iba57, Lztr1, Tm6sf2, Anapc5, Ltn1, Sdr16c6, Kbtbd7, Zrsr2-ps1, Tmem45a, Hcn3, Rimbp2, Dyrk1b, Farp1, Sparcl1,
Zranb3, Zbtb25, Vmn1r166, Vmn1r138, Vmn1r131, Vmn1r111, Vmn2r63, Nckipsd, Slc25a17, Or1e33, Or4d10b, Pcdhb5, Urod, Rxfp2, Or10v1, Or10al5, Zhx1, Or4d6, Adora2a, Hsd17b1, Lime1, Kcnk18, Rhod, Wfdc10, Slc6a18,
Tas2r124, 9430015G10Rik, Zfp768, Adam2, Pinlyp, Pea15a, Pygm, Eno1, Prss23, Cenpq, Or9i1b, Glo1, Pop5, Trim24, A630001G21Rik, Zfp106, Ssh2, Gzmg, Tpbpa, Arhgef5, Nln, Clec16a, C130074G19Rik, Fam47c, Pxk,
Miga2, Tecr, Hipk4, Selenoo, Lhfpl4, Ybx1, Sowahd, Ergic3, Ptgr3, Kctd14, H2bc14, Slc36a4, Rbm31y, Ift20, Ndufa13, Wfdc11, Egf, Usp42, Padi4, Mrpl10, Rab5a, Ube2e3, Gpr119, Eda2r, Klk1b21,
Ankrd61, Dynll1, Bag1, Kcnk12, Ndc80, Defb30, Brinp3, Cars1, Aqp2, Trip12, Bmpr1b, Flacc1, Ifnab, Tmem179, Lrriq1, Dnah10, Cbll1, Cops9, Vmn1r230, 42069, Rabgap1l, Cyp2j6, Lyrm4, Dbh, Ube2d1,
Klra2, Mmp8, Rho, Hyls1, Cracdl, Ssty1, Cyct, Aph1a, Ints5, Tbc1d15, Kcnv2, Smg8, Nanog, Magix, Treml4, Dnaja2, Nkx2-9, Krtap6-5, Ppp4r1, Igf1r, Tlr9, Lce1j, Or8c8, Smcr8, Pbsn,
Slc18a2, Ift27, Inpp5e, Ms4a10, Gjb4, Or4a2, Spem2, Zc3h7a, Insyn2a, Trim12a, Synpo, Itgbl1, Nipsnap1, Ndufb2, Prdm10, Esp5, Taf6l, Fzd3, Ankrd48, Gper1, Slc8b1, Ppargc1b, Cald1, Sost, Lnx2,
Fam216b, Twsg1, Bod1, Plp2, Pibf1, Asb15, Pcdha11, Or4c3d, Skint3, Spata21, Or4b1, Klf6, Cbx6, Tmem205, Akt3, Fastk, Plcg2, Slc6a1, H2bc7, Rab11fip1, Gpam, Osbpl1a, Ndufb8, Il17re, Sapcd2,
Nedd1, Gba1, Il31, Thrsp, Ercc2, Or52s6, Zfp810, Madd, Prim2, Ambra1, Dcun1d4, Jun, Pcdhb20, Serpinb3b, Ahcyl1, 9130008F23Rik, Sik3, Gbp11, Cyp4f40, Zfat, Cmtm3, Gk, Dmkn, Rbm24, Dedd2,
Ifi204, Trim33, Mtcl3, Tnfrsf9, Npat, Or1f19, 1700071K01Rik, Aldh8a1, Phka2, Vmn1r17, Akt1s1, Vmn1r19, Fcrl5, Hnrnpa3, Niban1, Teddm3, Mettl15, Emid1, Mmab, Lpcat1, Taf2, Ncf4, Ppp1r1b, Irgm1, Lgals8,
Pin1rt1, Lyz3, Prpsap2, Abi2, Mbl2, Gnat3, Zfp459, Inhca, Trerf1, Tradd, Slc49a4, Or2t45, Osbpl10, Ly6m, Cdc50c, Stxbp6, Tnfrsf17, Myct1, Rhbdd2, Pou4f2, Smtnl2, Taf1d, Tirap, Tmprss11c, Kcnj1,
Or2h15, Ppy, Nme7, Or7g16, Slc35d2, Ankfn1, Fancg, Cdh10, Ankrd42, Aarsd1, Myo7b, Cd36, Ssxb6, Dip2c, Enpp5, Retreg3, Trpv3, Fgl1, Or2f1, Smim8, Myoz2, 2310030G06Rik, Or7a36, Bmp3, Leprotl1,
Clk1, Slc41a1, Dusp18, Slc39a2, Efna3, Rpl39l, Acadm, Or52j3, Ctxn1, Mme, Mfap4, Prdm15, Vmn2r80, Oaz1, Ermn, Fndc4, Vmn1r74, Mcm3ap, Rps27l, Adad1, Hdx, Ago2, Arhgef16, Slc17a3, Or11h4b,
Steap1, Slc25a18, Bend6, Acsl1, Wfdc12, Abcb9, Tmtc4, Tbata, Fbxo11, Pnliprp1, Trim25, Vmn1r55, Stambpl1, Socs5, Urgcp, Plce1, Prdm5, Gm38425, Stard8, Zap70, Cacna1d, Or10ak14, Tia1, Or10d1b, Suz12,
Krtap9-5, Dipk1b, Eya1, Cyp17a1, Grcc10, Zfp53, Or8k16, Tomm70a, Hamp2, Plk2, Cnot1, Nt5c3, Or1e1, Or4a74, Rbm46, Dis3l2, Psg27, Krt13, Cby2, Entr1, Relt, Gpr160, Zfp384, Tktl2, Bloc1s1,
Pim3, Zer1, Syt13, Stx1b, Tmub2, Wnt9b, Utp14b, Ces1a, Exph5, Tinagl1, Or6c202, Or13a27, Pmp2, Abl2, Efcc1, Hepacam, Tmem230, Apol7c, Acyp2, Cyp2d9, Oog2, Tmem9b, Fap, Tctn3, Irf2,
Zdhhc5, Dhrs3, Sult1a1, Col16a1, Acp5, Cnot8, Prg3, Gp1ba, Trim68, Srsf11, Hacd3, Klhl2, Zfp467, Adamts6, Isca2, Ifi27l2b, Acbd7, Tmod4, F11, Osm, H2ab3, Klk14, Zmynd11, Entpd7, Vmn2r66,
Myf6, Plscr1l1, Slc30a10, Clcn5, Thoc5, Sdc3, Or10j3b, Or4p7, Mlh3, Tent4b, Ddx39a, Cryba1, Plcl1, Hk3, Lag3, Degs2, Nicn1, Cdk5rap3, Dio1, Lrfn1, Dock7, Kng1, Tpm3, Pcyt1a, Moap1,
Fam161b, Scn9a, Ipo8, Trp53, Taok2, Cnot10, Hsd3b4, Gapdhs, Pigu, Or8b4, Tfcp2l1, BC061237, Zfp809, Kcne3, Twist1, Tcn2, Rflnb, Lipo1, Dhrs13, Glrx, Ddx52, Serpine3, Ovol1, Eif4a3, Lrp3,
Capn12, Mtmr9, Dtnbp1, Zcchc14, Ccnyl1, Akap7, Rab36, Lrrc58, Cox8a, 4921524L21Rik, Dusp21, Epcam, Engase, Slc45a3, Hira, Fgf17, Cox8b, Ceacam1, Stk32a, Lmbrd2, Tent4a, 2700049A03Rik, Col4a5, B3gnt8, Rab7b,
Nsd3, Ankrd34a, Slc25a12, Baiap2l1, Scn4b, Zfp472, Clec12a, Map1lc3a, Hbb-b1, Glb1l, Npc1, Fat4, Myot, Aox3, Hmgb2, Fgf15, Fbxl9, Cfap52, Tjap1, Cds1, Aoc2, Exoc5, AI593442, Sstr5, Tmem234,
Nceh1, Sh3bgrl2, Fbrs, Ubqln4, Gata2, Wdr11, Rab8b, Pou3f4, Hoxb1, Mterf1a, Slc28a1, Uqcc2, Grem2, Slc25a32, Wdr13, Dhrsx, Amhr2, Or52a5b, Ywhae, Cldn14, Qsox2, Pold3, Susd5, Slc34a1, Or9q1,
AW146154, Slc25a23, Abcd2, Dact1, Or2b4, Atg4b, Cstf2t, Ecm2, Ecscr, Tmem269, Bicdl2, Pcare, Bmi1, Vmn1r237, Tssk5, Ccdc175, Spty2d1, Slc27a6, Kpna4, Hspb6, Apmap, Ctdspl, Selenom, Hmox1, Sco1,
Fmr1, Foxa1, Epm2a, Rfc1, Zfp941, Smarcb1, Tsnax, Hook3, Ncbp3, Ube2t, Sgf29, Impa2, Samd9l, Dcc, Dnmt1, Gata4, Srrt, Romo1, Ranbp1, Izumo3, Stim1, Cnr1, Trim16, 2410004B18Rik, Slc2a10,
Rnf2, Lig3, Gpd2, Rbm25, Klhl42, Cenpe, Vegfa, Ric3, Map4k4, Cplx1, Gdf11, Cdh16, Lyn, Ms4a2, Cd83, Or1e19, Mrpl19, Syna, Bcl2l12, Ctbp2, Trim59, Krt84, Dusp23, Trdn, Prss46,
Psma3, Cpne9, Cd28, Akr1c18, Pdlim4, Pum2, Chst3, Mtss2, Mettl22, C8b, Or1e17, Unc79, Actn1, Ctdsp2, Gnb3, Glud1, Dkk3, 1700006A11Rik, Tmem235, Dnaja1, Hcfc1, Igfn1, Fbxo42, Ccl2, Phip,
Or8a1, Mrps30, Alkbh4, Or4f54, Tada2b, Josd2, Cblc, Slc22a6, Timd4, Zfp120, Cox10, Fam98c, Cpeb2, Zfp869, Mrps17, Gpr146, Fignl1, Zfp507, Spef2, Eif4e2, Tamalin, Iqsec3, Slc6a20b, Hibadh, Synj2bp,
Smarca4, Igsf5, Or51b6, Vmn1r216, Ndst2, Suco, Prr13, Ttc12, Tardbp, Slc22a30, Ap4m1, Aadac, Coa4, Tgfbr2, Rgs2, Tmod3, Hoxd13, Zscan20, Gpx1, Rapgefl1, Slc60a2c, Or1e29, Olig1, Hsp90ab1, Timmdc1,
Hdac7, Pfkl, Kplce, Greb1l, Vxn, Cmc2, Sdr42e1, Ndufa8, Cypt3, Dpf2, Trim28, Stip1, B4galnt3
